Gene list: GRIN2D
Species: Homo sapiens
Database: Harmonizome dataset LINCS L1000 CMAP CRISPR Knockout Consensus Signatures
Description: glutamate receptor, ionotropic, N-methyl D-aspartate 2D. N-methyl-D-aspartate (NMDA) receptors are a class of ionotropic glutamate receptors. NMDA channel has been shown to be involved in long-term potentiation, an activity-dependent increase in the efficiency of synaptic transmission thought to underlie certain kinds of memory and learning. NMDA receptor channels are heteromers composed of the key receptor subunit NMDAR1 (GRIN1) and 1 or more of the 4 NMDAR2 subunits: NMDAR2A (GRIN2A), NMDAR2B (GRIN2B), NMDAR2C (GRIN2C), and NMDAR2D (GRIN2D). [provided by RefSeq, Mar 2010] (NCBI Entrez Gene Database, 2906)
Link: https://ncbi.nlm.nih.gov/gene/2906
Set type: gene perturbation
Association: gene-gene associations by differential expression of gene A following perturbation of gene B
Measurement: gene expression by L1000 assay

Increased expression (249):
RPS4Y1, KDM5D, EIF1AY, SIRT3, ADI1, DDX3Y, PCNA, JCHAIN, MET, LGALS3BP, NIBAN1, ABCC4, USP9Y, CHKB, TGFBI, ISG15, DYNLL1, NKX3-1, CD9, PTN, LIMCH1, RRBP1, PENK, SFTPA2, ELN,
TIMP1, A2M, CYP1B1, IFI44L, GPX1, TFPI2, LMNA, CRYM, DEGS1, PDE4A, CIT, NEFH, PLPP3, GSTT1, JAG1, FOLR1, EPHX1, PPP1R3C, SRC, ACP3, TRIB3, TBL1X, NPY, CYP4B1, SOX9,
TM4SF1, FN1, SNAP25, EXT1, AGRN, POLR2L, APLP2, AMH, ALOX5AP, DLK1, IFIT1, CAMK1, HLA-DQA1, STC2, CNPY3, SNRPB, P3H2, ALDH2, NEDD4L, IFI6, CD151, AUTS2, HAT1, VAMP8, AKR1C2,
IL1R1, PGGHG, SC5D, TTTY15, HPN, PRKCA, ID1, GRIA2, ITGBL1, APOBEC3G, NSFL1C, BIRC2, SCGB1A1, LDOC1, TACC2, IGFBP6, HOXB2, SPATS2L, ZDHHC11, ACOT9, SERPINB2, CSGALNACT1, TNFSF10, INHBB, PIEZO2,
FXYD2, SRGN, FGFR3, DSTN, ZNF395, MMP7, SLC7A5, SFTPB, PMEPA1, CACNA2D2, CPB1, ANOS1, DIPK1A, PKM, RBCK1, CKAP4, IGFBP2, KAZN, S100A11, COL9A2, TARP, TPSAB1, FBLN1, ALOX5, MAGED1,
SETBP1, CPA3, RETREG1, CAPG, S100A6, BASP1, PRKCZ, SEPTIN10, EREG, SFTPD, STK39, SCGB2A1, RBM47, FAM13A, NRIP3, AHR, SAMSN1, BCAT2, PLD3, SCGB1D2, PPP1R14B, CREB3L1, ABCC3, MYOF, KRT17,
SSB, PLXNA2, AK1, ENG, KCNK3, AKR1C1, TNIP1, ALDH3B1, HSPA1A, MX1, TMEM230, BCAS1, AMIGO2, LRRN3, SGMS1, SMAD7, ATP8A1, NPM3, PLXNB2, RNASE1, PXDC1, IDH3B, PCSK6, CYP2B6, OAS1,
RGCC, HDLBP, SOAT1, KRT18, CADM1, QSOX1, PGD, ASAP3, LRIG1, NMU, KLK3, PLBD1, MGLL, EHD2, DDIT3, KLK2, BGN, EFNB2, ADRB2, PTP4A3, ADAM9, SMOX, BDNF, SCNN1A, C4BPA,
PDGFC, TULP3, MLPH, S100A2, TAX1BP3, TES, VEGFC, SEMA3C, EPS8L2, LGR5, H1-0, ENO1, POLDIP2, COLEC12, STIP1, PBX3, BMP2, LBH, RTN1, IFI44, PLK2, SDC4, NEFM, GLIPR1, FIS1,
GPX4, TRIB1, OAS3, ACSL1, CFB, DOCK4, MAP1A, IL7R, PLPP1, CENPU, RNF167, PRKY, NANS, TOMM34, ENC1, CACNA1D, REXO2, UXT, HOXB6, LGALS8, MUC5B, CX3CL1, SPP1, NCF4

Decreased expression (249):
XIC NFKBIE RARRES1 CXCL12 PROM1 MAGEA3 STK10 S100A8 SMC1A IKZF1 CD200 COL10A1 GREM1 ABHD4 ABHD6 PLSCR4 TPD52 GAS1 SLC5A6 TFF1 G0S2 FABP7 SERPINB4 PALLD GATA6
POSTN PUDP TNC ADH1B TXNIP KRT19 MAGEA12 RCAN1 MARCHF3 ASPN MMP12 CPVL TENT5C STX7 SERPINA3 NRCAM CHRDL1 BCL2A1 GCH1 FMO1 CXCL8 FABP4 NRN1 VLDLR INSR
S100A9 CALD1 CDKN1B CLEC2B IRF4 H2BC5 KDM6A CXCL2 RXYLT1 MAFB DDX3X CXCL6 PTGER4 CARMIL1 RB1 LXN GLDC SLC38A1 CXCL1 ADD3 H2AC8 SPRR3 LIPG EDN3 GOLGA8A
THBS2 MFAP5 AEBP1 DUSP2 SLC7A7 PDGFRL ACKR3 B3GNT2 AP1S2 CLDN8 EIF2S3 MMP11 LINC00623 TSPAN13 ATP1A1 CXCL14 RAB29 PCMTD2 VNN1 DACT1 PLCL2 GPM6B SLC16A1 MAN1A1 PLXNC1
PPP1R1A ALDOB IL2RG SORD C1QTNF3 FUT2 CLDN7 CTSK TCIM PAX5 CRK CTTN SERPINA5 ZDHHC6 EDNRB CXCR4 KLF2 PIR ST3GAL6 SORBS1 DUSP5 DDX11 OCRL PDE4B ARHGAP15
ENPEP ADH1C TNFSF4 HLA-DRA SET DRC9 ASPH MREG STEAP1 RUNX3 NDN PLN FHL1 BSPRY REG3A SRPX2 ESRP1 LYN PTDSS1 GSTM3 DMD MIA GATM HLA-DPA1 TCEAL2
ISG20 MELK IER5 NPM1 EHHADH UGCG COPS2 RAB25 CD83 IFI16 GLCE ERO1A DSG3 PTPRG PTBP3 BLTP2 ARHGEF3 SRSF1 RCN2 ETNK1 SRPX KHDRBS3 ARID4A TRAF4 SERPINB3
SPINK2 ERAP2 PHACTR1 CARHSP1 EGLN1 JAK2 ARPP19 TNFAIP3 EPYC CD72 IFRD2 BCHE NOX4 UGT2B28 EPCAM PDCD4 RAB4A AZGP1 TMEM176B FGFBP1 PCSK1N FNDC3A KCNJ8 LMCD1 SLC46A3
ARHGEF6 SELL RIOX2 RRAGD HOXB7 CYP26B1 GBP2 RFC5 PLAU EIF4B RBM38 FAR2 CLIC2 DGKZ CSTA CBFB TERT S100A7 LAMA4 FZD3 SFRP1 CAV1 VPS28 ZMYM2 PDLIM3
CEACAM1 TMPRSS4 TMPRSS11E GMDS E2F2 DPP8 B4GALT4 MYLIP ADAMTS5 PCCA NMD3 CDK8 KCTD12 S100B HSD17B2 CILP HTR2B HSPA2 VPS13C TFF3 LY6D CAV2 RARRES2 MAP7
